Gene list: Als-Associated Taf15 Multi-System Rna-Seq Mouse GSE77703 1
Species: Mus musculus
Database: Enrichr library RNAseq Automatic GEO Signatures Mouse
Study: GSE77703
Set type: genes differentially expressed between conditions of a GEO RNA-seq study

Up-regulated or higher (250):
Bfsp2, Phf11a, Bcl2a1a, Tmprss5, Trim25, Ccna2, Zbp1, Speer4a1, H2-Q4, Igtp, Crb1-ps, Fndc9, Ifitm3, Ssc5d, Arhgdib, Popdc2, Prss56, Ifi44, Hells, Slamf8, Pdlim4, Oasl1, Gas2l3, Gm21680, Gm3629,
Tgtp2, Irf9, Drc11, Oas2, Cep57, Fcgr4, Dusp16, GM28048, Usp18, Nrep, Zbed6, Myh6, Lgals9, Avil, 1700012B09Rik, Muc2, Pld2, Cd24a, Fabp5, Phf11b, Upb1, Trim30d, Oas1a, Ap1g2, Sfi1,
Trim30a, Slc12a3, Zmynd15, Parp14, Nexn, Itgb4, Ctsk, Muc13, Sox11, Ifi204, Serpinb1a, Gbp6, Csf2rb2, Postn, Rtp4, Thbs3, Samd9l, Klk6, Lag3, Gng11, Ifi211, Stat1, H2-Q7, S100a16, Atp6ap1l,
Dhx58, Adamtsl4, Rock1, Ifit1, AB124611, Cyp27a1, Gpr84, Tial1, Lrrc17, Slco5a1, 9930111J21Rik2, Ifi209, Clec12a, Ifit3, Gm14760, Rnd3, Parp12, Trp53inp1, Pgam2, Gbp7, Ifi27l2a, Or2y7, Rnf213, Csrnp3, Serpind1,
Irgm2, Ces2b, Vwce, Ncmap, Piga, Cxcl10, Impg2, Kcne5, Rgs11, Oas1g, Trib3, Oas3, Ddx60, Phf11d, Eda2r, Zfp781b, Cyp11b1, Nit2, Prc1, Nlrc5, Ifit3b, Gbp4, Gbp2, Chd2, Slc14a1,
Lgals3bp, Glp2r, Rnpc3, Gm5466, Adora3, Gstm6, Ccl6, Ifi206, Cdc42ep1, Shkbp1, Gstm7, Isg20, Amy1, Sp100, Nsrp1, Siglecf, Arl5c, Trim34a, A3galt2, Rigi, Il1b, Shroom1, Lmod1, AI606181, Irf7,
Gm12751, Itga2b, AI607873, Rad9a, Iigp1, Flrt3, Ifi35, Xaf1, Slfn8, Oprk1, Saxo5, Tet1, Pigp, Psmb8, Itgax, Dtx3l, Ifi203, Irgm1, Cd52, Kif19b, Gm10275, Gss, Gvin1, Dsg1c, Gbp11,
Tmem182, Cyp2c65, Rrm2, Tap1, Lpl, Ifih1, Tdrd6, Gm6058, Aoc2, Ccl9, C5ar1, Ddias, Lrtm3, Kcnj10, Vangl1, Ifi47, Slfn5, H3f3c, Milr1, Chi3l1, Zfas1, Gdpd2, Tent5a, Gvin4, Gucy1a1,
Ercc5, Gm12250, Has3, Oasl2, Gm12439, Nes, Cd72, Samhd1, Cdkn1a, Atp2a1, Speer4a3, Pdzph1, Cmtm3, Lgals2, Slfn2, Slc26a10, Adam18, Uba52rt, Mybpc3, Pnp, Parp9, Aspdh, Bst2, Mmp12, Gbp3,
Ifit2, Mx2, Amhr2, Rab34, Gbp9, Ido1, Rsad2, Ces5a, Ezh2, Sycp2, Gm14176, Grem1, Ankub1, Hsf5, Sp7, C1qtnf5, Perm1, Gpr179, Rps12-ps9, Treml6, Top2a, Zfp329, Ppp1r14a, Srsf3-ps, Mrpl23-ps1

Down-regulated or lower (250):
Epb41l2 Rgs6 Raver2 Rbfox3 Frmd5 Galnt2 Gm10293 Wwox Taf15 Cpne7 Gm10163 Slc5a7 Sh3rf3 Magi2 Ap3b1 Prkn Gm2546 Nell1 Pigk Col25a1 Ccser1 Prr18 GM20388 Lama1 Tafa2
Slc35f1 Ptprn2 Atp13a5 Dip2c Smyd1 Pknox2 Mast2 Robo2 Grin2d Hs3st4 Sntg1 Sort1 Igf2 Tmem132b Nxph1 Asic2 Lhfpl3 Rpl31-ps9 Mycbp2 Il1rapl1 Ptpn14 Whrn Il1rapl2 Selplg Xkr4
Nf2 Lama2 Ctnnd2 Stk39 Vps8 Mt2 Gpc5 Slc39a12 Dst Vps13d Camk1d Pip5k1b Gm2974 Lhpp Vamp1 Slc24a3 Coro6 Kcnip4 Gm45234 Sncb Iqsec1 Plcl1 Thbs4 Gabrb3 Zcchc17
Gpr17 Nkain2 Nefh Nell2 Tbc1d9 Rnf13 Cdip1 Dock2 Pde8a Nlgn1 Csmd1 Ank1 Mal Chd1l Sgcz Tuba4a Fbxo34 St3gal3 Sdk1 Alk Pcdh7 Slc6a11 Unc5d Pex5l Pitpnm1
Klhdc7a Mettl27 Nrxn3 Gjc3 Tspan33 Kirrel3 Maml3 Nog Fyco1 Atp8a2 Myo1e Igfn1 Dvl1 Ptgds Astn2 Snx29 Epha10 Nwd1 Lrp1b Cdh4 Slc9a9 Ptprt Cracd Fhit Npr3
Rims2 Gm12226 Depdc5 Exoc4 Gphn Cabp7 Entrep2 Krt9 Nfasc Tmem178b Tex2 Itga3 Dock1 Lsamp Mcoln1 Bcas3 Kcnma1 Erbb4 Pcnx2 Cntnap2 Vti1a Tshz2 Capn5 Iffo1 Clstn2
Agap1 Gm14150 Prkca Otud7a Apod Gm5931 Cacna2d3 Agbl4 Lrfn5 Dpyd Kcnk13 Prodh Gpc6 Gstp2 Rps6ka2 Siglech Ogn Adcy6 Trappc9 Czib Desi1 Exoc6b Plec Cacna1a Daam2
Pcdh9 Fgf14 Slc6a20a Nbea Ctif Lingo2 Mast4 Abca7 Dync1i1 Fars2 Wwtr1 Lrrc20 Ecel1 Ttll5 Col6a2 Grid2 Npas3 Nbas Ccdc136 Zfand2a Rps6kc1 Rptor Clmn Serinc2 Cntnap5a
Aifm3 Cldn11 Rpl14-ps1 Spock1 Grm7 Prex1 Fam163a Mical3 Acot7 Ntng1 Fmod Mroh1 Elfn1 Kcnb2 Efhd1 Farp1 Scn1b Smyd3 Cntnap5b Madd Shtn1 Ankrd24 Cyp2d22 Acaca Senp6
Trpm2 Kif3a Macrod2 Ctnna2 Ttc39b Clec16a Slc6a13 Nalf1 Ntm Sorcs1 Srgap3 Erc2 Bicd2 Htra1 St6galnac3 Atrnl1 Hspa1b Pygm Trpc3 Zmat4 Hopx Frmpd4 Opcml Insc Ifitm10
